Organism: Homo sapiens
Source: Enrichr library LINCS L1000 Chem Pert Consensus Sigs
Set type: genes differentially expressed after treatment with a drug or compound
Resource: https://maayanlab.cloud/sigcom-lincs/#/Download

Up-regulated or higher (242):
ADAMDEC1 AGR2 AHR AKR1B1 AKR7A2 ALDH2 ALDH3A2 ALDH6A1 ALOX5AP ANKRD46 ANXA3 ANXA4 AOC1 APOD ARFGAP3 ARHGAP5 ARHGEF3 ARHGEF9 ARMCX1 ARMCX2 ASMTL ASNS ATP6V1B2 ATRX ATXN10
BASP1 BAZ2B BEX1 BEX4 BTG1 CA11 CAMK2N1 CAMSAP2 CAP2 CAPG CASD1 CCDC92 CCNI CCPG1 CD14 CD40 CES2 CFD CHMP4A CHN2 CLC CLDN10 CLEC5A CLIC4 CNIH1
COL4A5 CP CPD CREB1 CREBL2 CTH CXCL10 CXCL11 CXCR4 CYBRD1 CYP1A1 DCAF10 DMAC2L DNAJC12 DNM3 DPYSL2 EAPP EDEM3 EHF ERBB2 ERBB3 ETS2 ETV1 EXPH5 EXT1
FAM107A FBXL14 FBXL5 FBXO34 FCGBP FOXO4 FUT8 G3BP1 GABARAPL2 GABRP GALC GAS2 GCNT3 GLRX GNE GNG11 GNPTAB GPATCH8 GREM1 HBB HBD HERPUD1 HGSNAT HOXB2 HSD17B11
IDO1 INSM1 IRF2 IRS1 KCNJ2 KDELR3 KLF9 KLHDC2 KLK11 KRAS LCN2 LEPR LGALS8 LMAN1 LPAR6 LRIG1 LRRC17 LTF LXN LYRM2 MAGED1 MAPK1IP1L MEIS1 MEST MGAT2
MORF4L1 MSMB MTMR6 MUC16 MUC5B NDFIP1 NEO1 NFE2L2 NIT1 NPTX2 NR1D2 NR3C1 NUPR1 OLFM4 ORAI3 PAFAH1B1 PAPSS2 PBX1 PCGF2 PCK2 PCP4 PDCD4 PDGFD PDGFRL PEG10
PEX11A PHACTR2 PHGDH PHYH PJA2 PLCB1 PLEKHB1 PLK2 PNMA2 PON3 PPM1B PPP1R9A PPP2R3C PPP2R5E PRKAR1A PROM1 PRUNE1 PTPN6 RAB2A RABAC1 RARRES1 RBM15B RBM3 RGCC RHOBTB3
RNASE1 RNASE2 RNF115 RTF1 RTN1 RTN2 S100A8 S100P SDCBP SEC23A SELENBP1 SGCE SHOX2 SLAMF7 SLC11A2 SLC1A5 SLC24A3 SLC26A2 SLC2A10 SLC30A9 SLC35A1 SLC4A4 SLC7A11 SMAD4 SMARCD3
SOD2 SORBS2 SOS2 SP3 SPRY1 SRGN SST ST6GALNAC5 STC1 STC2 SUB1 SUPV3L1 SYT1 SYT17 TCEAL4 TCN1 TESK1 TFF3 TFPI THAP11 TIPARP TMED7 TMEM176B TMEM267 TMPRSS3
TNF TNFRSF21 TNNT1 TRAPPC6A TRIM44 TSC22D1 TXNIP TYROBP UFL1 USO1 VEZF1 WASHC4 WASL WFDC2 WIPI1 ZHX2 ZSCAN18

Down-regulated or lower (249):
NKTR, TNC, IGF1, SLC20A1, DNMT3B, EIF5A, TRIP13, S100A10, APOA2, MYL9, S100A2, DDB2, CTNNAL1, PTHLH, PDLIM1, SFN, SHC1, MAGEA12, HMOX2, CHIC2, MYO1B, GOLGA8A, DHCR7, JPT1, ABHD5,
MAL, RAMP1, CFI, PI3, CH25H, MELK, CRYBG1, TUBB6, SDF2L1, CSRP2, UBE2C, PMEPA1, HSPA1A, BLNK, AKAP12, APOC1, SPRR2B, KRT17, ALDOC, CDC25A, DEFB4A, SORD, EIF1AY, ZDHHC6, ACLY,
CD52, DMTF1, FST, AKR1C3, BPHL, PHLDA2, SPRR3, NCLN, SNX7, LUM, IGFBP6, MAP4K4, JMJD6, SPR, EGR3, NOLC1, TMEM109, SERPINE2, FLNB, BST2, HEPH, RUBCNL, DPEP1, EPCAM, GAL,
TFRC, SERPINA1, AKAP1, RAD51C, NDRG1, ORC6, TMT1A, CAV1, PRP4K, FGFBP1, LIG1, BRMS1, GDF15, NUP85, PLS3, TCTN1, CHAF1A, MCUR1, NMB, VCL, TMEM259, CTSV, ARPC5L, ECM1, FASN,
GPI, MICALL1, CARHSP1, HILPDA, TYRP1, ENAH, KDM3A, CXCL13, ADM, GATA3, PDGFRA, PPIH, FAM162A, WT1, NSUN5, STK17A, GRPEL1, HSPH1, CKS2, MKNK2, RFC4, BUD23, TBX2, ELOVL5, RPS4Y1,
ITPR3, TXNDC9, SPRR1B, ACTA2, LIN28A, TCP1, MKI67, TACSTD2, AFP, ELK3, DSG3, APOB, ST14, PTPN2, DDX3Y, PADI3, ASF1B, MICA, EIF5B, CXCL14, PLBD1, ODC1, MAGEA3, C7, CX3CR1,
ALDH1A2, TACC3, SCD, PLAAT3, MICAL2, SMAGP, SLC6A8, NTS, IL1B, UPP1, CBR3, CCNL1, GABRE, HSPB1, VDAC1, FNBP4, SRPX, RBM39, IFI27, KRT6A, IGFBP3, DNAJA1, HMOX1, MMP3, GRK2,
UBE2S, MAGEA6, CIAO3, MCM10, THBS2, MAGEA1, GGCT, BOP1, RSRP1, TUBB2A, TAGLN, RPL10, EIF2S3, ABLIM1, SELL, PIGG, RHCG, SPP1, SPINK1, GPC3, ZMYND8, CDH1, DDX39A, FN1, RBMS1,
PLTP, IVL, CHEK2, CLCA2, ALDH1A3, CDC6, CXADR, DKK1, AMIGO2, MYH11, VEGFA, AK4, S100A7, CTSC, HSPA6, FOSL1, HOXC6, HLA-DQA1, MICALL2, TPX2, SRPX2, CDC45, CDC20, CGA, SHCBP1,
PHF11, RPS6KA1, GLIPR1, STIP1, POPDC3, SLC52A2, PLK1, MYBL2, GM2A, TGFA, IFRD2, KDM5D, NID1, ZNF589, FBP1, SERPINE1, SPRR1A, RGS5, IL13RA2, ALB, HSPD1, IER2, GPAA1, SEMA3C

Gene list: TG-101209
